Set: Bacteroides Fragilis Bf Carcinogenesis GSE130152 2
Species: Homo sapiens
Database: Enrichr library RNAseq Automatic GEO Signatures Human
Study: GSE130152
Set type: genes differentially expressed between conditions of a GEO RNA-seq study

Up-regulated or higher (250):
AC011330.5, ADAMTSL5, ADGRB2, AGO4, AMIGO2, ANKRD27, ARHGAP40, ARHGEF10L, ARHGEF2, ARID3A, ARL4C, ARMC9, ASNS, ATF3, ATF4, B2M, B3GNT2, B3GNT3, B4GALT1, BBC3, BCORL1, BEND7, BMF, BTN2A2, C15orf62,
C9orf50, CA13, CARD10, CARS1, CASZ1, CBL, CCRL2, CD274, CDC42EP2, CDH24, CDKN1A, CDR2L, CEBPB, CEBPG, CEP72, CHAC1, CHST3, CLSTN3, CNOT12, CORO1A, CORO2A, CSF1, CTDSP2, CX3CL1, CXXC5,
CYTH1, CYTH3, DCBLD1, DDIT3, DDIT4, DENND5A, DGKA, DLL4, DTX2, DTX4, DUSP5, DUSP6, EEIG1, EIF3CL, ENC1, EPHA1, EPHA2, EPPK1, ERBB3, ERN1, ERRFI1, ESRP1, ETV5, F2R, FAM107B,
FAM110C, FAM27E3, FAM43A, FLNB, FURIN, FUT1, FYN, GAB2, GARS1, GDF15, GJB2, GLS2, GPT2, GRB10, GRB7, GRHL1, GRHL3, GTPBP2, H1-0, HBEGF, HELZ2, HERPUD1, HES7, HIP1R, HIPK2,
ICAM1, IER3, IGF2R, INPP5J, IRF6, ISL2, ITGA3, ITGA5, ITPRIP, JDP2, KCNS3, KDM5B, KIF13B, KIF1B, KIFC3, KLF10, KLF3, KLF4, KLF5, KLF6, KLF7, KMT5C, KNDC1, KRT80, KSR1,
LAMB3, LDAF1, LDLR, LHFPL2, LINC03040, LMBR1L, LRATD2, LURAP1L, MAP1LC3B, MARCHF9, MARS1, MAST3, MATCAP2, MBP, METRNL, MEX3A, MIDEAS, MIR1199, MST1R, MSX2, MTHFD2, MYB, NAB2, NATD1, NCOA7,
NFIL3, NIT1, NOS1AP, OTUB2, OVOL2, PBX4, PCBP4, PCK2, PFKFB4, PGPEP1, PHF21A, PHGDH, PHYKPL, PITPNM1, PLAU, PLEKHH3, PLEKHO2, PMAIP1, PMEPA1, PNPLA3, POGZ, PRAG1, PRDM1, PRR5L, PRSS22,
PRSS8, PSAT1, PSPH, RAB11FIP5, RAET1L, RAP1GAP2, RGL4, RHOU, RP11-834C11.7, RREB1, SEC14L1, SEC14L2, SEMA4B, SEMA4C, SESN2, SGSM2, SH2B3, SIX4, SLC16A5, SLC1A4, SLC23A2, SLC25A29, SLC2A3, SLC37A3, SLC43A1,
SLC6A9, SLC7A11, SMIM29, SMIM3, SMOX, SNX33, SOWAHC, SOX12, SPIRE1, SPRED2, SPRY4, SPTB, SRGAP2B, ST3GAL5, STK40, STX2, STX6, STYK1, SYNE1, SYT17, TBC1D10A, TBKBP1, TEP1, TGFBI, THRA,
TMC6, TMEM132A, TMEM63A, TMEM9, TNFRSF10B, TNFSF15, TNK2, TRAK1, TRIB3, TRIP10, TSC22D1, TSC22D3, ULK1, VASP, VEGFA, VLDLR, XBP1, YARS1, ZCCHC8, ZFAND3, ZFP57, ZNF217, ZNF516, ZNF697, ZSWIM4

Down-regulated or lower (250):
WASHC2A, C19orf53, ATP5MK, SMIM26, ATP5MG, TOMM6, SEC61G, UQCRB, HMGB3, RPL27A, ATP5PF, CFDP1, RPL22, DNAJB11, CFAP68, GPATCH4, VMA12, MT-ND3, MUC13, ASTE1, CHCHD4, NDUFB1, DYNLL2, FUNDC1, LSM7,
PHAX, UBE2L3, NMU, TCERG1, CUL1, NDUFS5, COX17, H3C6, OPN3, MRPL51, HSPD1, ZACN, EPB41L4A, SRP14, MRPL36, P2RY11, HNRNPK, RBMX2, LSM3, CHCHD7, TBC1D30, ZSCAN22, RPS24, BCL2L11, SAFB,
TIMCC, CDC26, CISD1, NKRF, SEC11C, SNRPF, C11orf98, RAD23B, EMC6, RSL1D1, RP11-673C5.1, RCBTB2, GOLIM4, FABP5, UNG, RPL21, CHCHD1, SLC45A2, RBX1, GOSR1, MRPL32, RP11-229A12.2, SUSD5, RPS26, ATP5IF1,
POU5F1B, NOL9, TOMM5, TNFRSF10D, TMSB4Y, ATP5F1E, RGS22, PET100, MRPL57, ATP5MF, ADI1, NACA, MECOM, COA7, PPIL1, UBAP1L, ATF5, TMEM18, HNRNPU, COIL, BRD7, FAIM, UBBP4, ATP5ME, MEPCE,
KCNQ5, MRPS23, NGDN, RNF103-CHMP3, ROMO1, NDUFB3, PPID, COX7B, RPA2, LYAR, SPRYD4, NDUFB4, GNL3, ENY2, DBR1, SNRPD1, NOP16, PEX5L, GEMIN6, TTLL13, ATP6V1G1, FRG1, TYW3, CLSPN, SNRPE,
ATP5MJ, LSM6, NDUFS6, TMA7, DAZAP2, CH17-431G21.1, DBI, MRPS17, RPL23AP42, RPL36A, CWC15, MRPL46, DNAJA1, MRPL33, RPL11, MTARC1, DNAJC7, LZIC, PTRH2, RPL31, AMACR, ING2, HOXA7, CDK12, SMARCE1,
RRS1, NOL8, CCNB1, NDUFAF2, NDUFB9, CDKN3, RPL36AL, HNRNPA1, NUCLEOLIN, MRPS18C, RIOX2, CWC27, MRPS33, H3-3B, ASCL2, KIT, KRT10-AS1, ISL1, RP11-1275J23.3, SLTM, NSFP1, HOXB8, TIMM21, ERVMER34-1, RPL37A,
PDCL3, ANP32B, ATXN7L2, THG1L, SVBP, DERL1, LUC7L2, SLC1A3, ZNF485, PDCD5, GTF2B, COPS9, KDM8, MRFAP1L1, CC2D2A, RSRC2, PIN4, EPM2A, HSPE1, UTP14A, TAF11, NCAPD2P1, HOXA11, RPS27, RBM28,
HMGN2, SLIRP, PRR22, PNN, EPC1, ABT1, MCM9, NDUFA1, CAB39L, SAFB2, POLR1G, KEAP1, TAF5L, PSMA5, EIF3A, HUS1, KRTAP3-1, IBA57, SEM1, TMEM131L, CTC-281F24.5, PSTK, CTSO, COX16, ZFX,
UBE2V1, TSSK5P, POLR2L, RP11-159D12.5, HNRNPUL2, NDUFC1, NDUFA6, C9orf78, MRFAP1, ZNF689, TOMM7, MTCP1, TMX2, RYR3, TIMM8B, RPL41, AC025335.1, SPAG7, MRPS6, E2F8, ZC3H13, SNRPG, MRPL20, DYNLL1, MAT2A
